Organism: Homo sapiens
Source: Harmonizome dataset LINCS L1000 CMAP Chemical Perturbation Consensus Signatures
Set type: small molecule perturbation
Association: gene-small molecule associations by differential expression of gene following small molecule perturbation
Measurement: gene expression by L1000 assay

Increased expression (341):
KIAA0753, KDM5A, RRP1B, ENOSF1, TMPRSS11D, TNK1, SYK, CCN5, SPTBN4, EGFL7, CCNA2, EPS15L1, CARMIL1, SUSD4, CTBS, IRAK3, UTP25, CRMP1, KCNMB1, SDAD1, ZNHIT6, PAXBP1, SLC26A3, RBM47, SLC35E2B,
GMPS, NTRK2, CCL7, CACNB2, CRTC1, ALDOC, SLC25A37, LDAH, ARL8B, NRCAM, ST7, BCL10, SOCS3, RPS29, WNT4, HLTF, BCL6, CSRNP3, IKBKE, ACSL1, CLCA4, NCF4, SERHL2, IFNGR2, CCDC93,
ZNF573, CD177, CFD, MFSD1, TNFRSF21, STX4, CA11, MBOAT7, ACSF2, LOC155060, NFRKB, HK2, CD22, ACTR3, PORCN, CEACAM7, FAM117A, INPP5B, GALNT12, MCM6, G3BP2, COQ9, SUPT7L, SEMA6D, DUSP2,
RPL39, LMO3, PBXIP1, RPL37, GPATCH1, GTF3C2, APLP1, SERPINB1, EGR1, UBE2I, GMIP, KRT32, VASP, WWOX, MBNL1, CLDN8, RHOBTB3, NFIB, LDAF1, SGSM2, BLVRB, ITGA7, GUCA2A, LXN, AGFG2,
CALB1, SMARCD3, FFAR2, CDK20, GRIA1, OSBPL11, CAMKV, CLK2, HRH3, FIG4, SERPINI1, ZNF217, BIK, GSE1, TTLL12, DENND3, ZNF117, TTC9, RHOT1, FUT9, BCL11A, TERF2, SLC2A6, ATG7, TPH1,
HPS4, SLC15A2, CTSA, ERCC3, GRK3, ATOSB, TMEM43, DHX16, RPL23A, PROP1, CSF2, P2RX5, NOVA1, ZSWIM8, ABCC1, LTBP2, RIPK4, TPCN1, SUGCT, PIGV, RPS18, MUS81, TRAPPC12, GPN1, TCN2,
RASL10A, ASAP3, MAGI2, ANXA11, HECTD3, LY75, ZNF862, PIK3IP1, STARD5, ABCA4, CCNL2, HEMK1, LAIR1, PIM1, CHST15, CPT2, TNFSF4, PPFIA2, CFLAR, EIF2B5, KRT76, FBXL18, PDGFRL, GPD1L, RNF208,
GNPDA1, ITGAV, RPL41, SEMA3C, TMPRSS11E, CAMK2G, TBC1D22A, ITGA8, ANOS1, PCYOX1L, CACNA1B, DEPTOR, PCNT, MAL, PLAU, SPTLC1, BSPRY, EDC4, ARHGEF3, CYTL1, CRNN, FOXI1, RPS2, CXCL3, MR1,
KDM3B, GRIN2A, ABCC3, UXS1, CAD, RNF121, SLC6A2, RPL7A, DDR2, ZSCAN32, GINS3, SETMAR, PMS2P5, UBA7, RPS23, PRMT2, LMOD1, STAT1, VIPAS39, PREB, CCNP, SYNPO, RPL12, CARTPT, FPGT,
RPS24, FOXE1, NISCH, TRIP11, TMEM131L, LHX6, PGS1, SLC4A1, SLC30A9, AQP4, BCL7A, RFC5, ITGA5, RGL2, POLR2C, ADD2, RBM12B, DOK3, POFUT2, ANAPC1, ALDH5A1, RPAP2, AKAP5, DUS4L, ADGRL1,
RPL30, POU2AF1, GALNT14, ELMO3, TKTL1, FASTKD1, FYCO1, DLGAP2, TBC1D13, AGBL5, MRTFB, SLC2A5, PTGS2, SMCO4, RPS21, ERCC2, MLX, TRIM45, B3GALT1, TXNRD3, ZDHHC13, TMPRSS2, LRP4, PARP6, HDHD3,
FAM149B1, TRMT13, ATP6V0A4, TMEM260, THAP9-AS1, PODXL, SPG7, PNMA2, DNASE1, PPIP5K1, TRRAP, WLS, CIAPIN1, UBFD1, DRD2, HTATIP2, ATP2A3, CD38, CBFA2T3, SBNO2, SH2D2A, SRSF5, STARD7, GJB5, DLGAP5,
BCR, IDS, TIMM8A, CALCRL, UAP1L1, USB1, CALCR, C1orf21, SEPHS1, TSC2, MAOA, CLDN7, CLDN15, RORC, IL6, GABBR2, NCBP2, AHCYL2, THOC5, RGS17, KYAT1, SLC4A1AP, OXCT1, RECQL5, VPREB3,
LOX, MAP3K6, CNOT1, FRMD1, B3GNT3, AQP6, ABCC8, TNFSF8, CXCL1, FGF1, NUP98, GUCY2C, ABCF2, CSTA, CCT4, NABP1

Decreased expression (258):
PIN1, CCP110, IDE, PTPN12, SSR2, TUBB6, MYO10, ZNF426, ZCWPW1, F11, USP14, MRPL4, ST3GAL5, C11orf24, MELK, CSE1L, KLK5, RELN, VAMP7, LRRC40, GSTZ1, GJB1, PSMD12, SS18, PLIN4,
LOC100130331, MAP3K1, MASP2, PPP1CC, LDHC, FXYD7, TIMM17A, RO60, APOL2, KCNA5, CSNK1G3, ZNF432, TCIRG1, CDKN2D, BIRC7, AFG3L2, NDUFV1, YES1, TMED10, GOT1, BECN1, LRPAP1, ALDH8A1, TBC1D29P, ZFHX2,
SDS, ABCG4, PRC1, OTUD7B, PIGC, GAS7, TIMP1, APOF, MFAP3L, MAP2K5, DDX39A, ATP5IF1, DHFR, PPP1CA, DNAJC1, GSTA4, LCE2B, TUBB2A, HARS1, GARS1, SAA4, MAG, STUM, MARK3, TIMM44,
ARL6IP4, YAP1, MACO1, PPP2CA, SREK1IP1, HSP90B1, DRAP1, CSTF3, PIAS2, TESMIN, LPIN2, FYN, RNF138, HEXIM1, SPP1, CEBPG, CNPY4, AP2S1, LBR, FLRT1, STRAP, CASZ1, PDCL, RABAC1, ZCCHC24,
PCNP, EHD4, F7, SMCHD1, EVI5, SLC39A6, NDUFS8, CAPN3, NUP88, ZNF536, PANX1, GPR45, RAB8B, ESR2, KPLCE, HAMP, DDOST, RBM17, TIMM23, IDI2-AS1, FAM171A1, GPS1, H2AX, FKBPL, SYT11,
MED4, ARPC2, DNAI1, TUBB4B, HOXA11, SLC43A1, GATB, GRM6, KBTBD4, BAAT, ARMH3, FIBP, SHLD2, WDR74, SERPINB7, PROC, RNF103, OLAH, UBE2NL, VWA1, ARAP2, CEND1, PRDX4, RAP1GDS1, SLC3A2,
SNRPA1, SERPINA6, LGALS1, RAB1A, CORO2B, SSNA1, MTSS1, CACNA2D2, UEVLD, PEPD, POLR2E, NELFA, OCRL, SPAG7, SEC24B, RFX7, DHRS7B, KDM2A, COPE, USP16, MAP2K4, ASXL1, AQP5, WNT11, MAPK6,
CCSER2, KRT3, DHRS1, HNF4A, PPIB, BCAS1, SEPTIN10, TREX2, TUBB3, SMPD3, SHMT2, NUBP1, SPTBN2, SLC22A7, UBE2V1, CMKLR1, PACSIN3, TAGLN3, HSP90AA1, GGH, F9, PGK2, TAP2, CIT, MALT1,
SFRP5, H2BC12, ELOB, PCYT2, RB1CC1, ULK2, KIF1B, ARHGAP4, GAB1, AP3S1, GMEB2, POLR2G, ZMAT5, MINDY1, ACP2, SNW1, MYLIP, CPN2, SYPL1, PMM1, ETF1, RBMXL2, DSTYK, LRRC49, KPNB1,
BCL2L10, PSMA7, KRI1, PHTF1, PSMB7, SPA17, PSME2, EPS8, FANCI, CASP4, STK24, PROSER1, MED6, ECI2, SV2C, FGL1, SEL1L, CRP, MAPKAPK5, CD101, PCK2, HMOX2, TMEM258, NOLC1, GPR17,
SAMD14, PSMC3, PGRMC2, STXBP6, SPAG8, SRBD1, OR51E2, ETNPPL

Set: BRD-K48764596
